Organism: Homo sapiens
Source: Enrichr library LINCS L1000 Chem Pert
Set type: genes differentially expressed after treatment with a drug or compound
Resource: https://clue.io/

Up-regulated or higher (63):
CAV3, TCP11L1, BCL7C, GRIK1, FRS2, FAM182B, CALD1, ADAP1, CYP3A4, ZRSR2, HIGD2A, CGREF1, BTN3A2, ARHGEF17, DCAF6, GPER1, FFAR2, ENTREP3, NPRL3, ALOX5AP, CBLL1, TAX1BP1, ALG12, TBC1D31, BET1,
ELP4, KIAA0753, ATP6V0E1, CNTN2, PEX5L, CLEC4A, GREM2, APOBEC3A, HIGD1B, GZMH, DENR, ATF4, CAPN10, COPS2, C11orf71, MISP, PROS1, CLASP2, COL19A1, H3C3, RIT1, HNRNPA3, EI24, GAS7, EXD3,
TRIM13, CHIC2, PPIA, C6orf120, FOXN3, PRP4K, CEBPD, CNTN5, CAV2, GREM1, CYP1A2, ADCY3, VAMP2

Down-regulated or lower (67):
IFNA2 CPNE6 CNIH1 ALAD CHST3 AURKA CCT5 DTNB AKT1 KNL1 HYOU1 COL18A1 ADGRE3 ASNS AQP1 CHERP LDAH ATG4B APC2 FNBP1 ATP6V1D CDC16 PTPRC EED MSH6
NCK2 ALOX12B BCL6 PLXNA1 AMH ALOX12 HLA-B MRM2 CLINT1 ADH5 AKTIP GRM2 ADGRA2 IKBKE TRAM2 GRIA3 SMYD3 CDKN2D EGFL6 AGGF1 COLGALT2 CNOT4 PAFAH1B1 C14orf93 GJB3
GUCY1A2 ARL1 DPP6 ANO10 FOLH1 AMD1 BZW1 CR2 AGFG2 GGTLC2 ADRB2 PAICS CACYBP FTCD GPX7 EIF4EBP1 DDR1

Gene set: CPC006 HCC515 24H-BRD-K12184916-0.63
